Gene list: MSMO1
Species: Homo sapiens
Database: Harmonizome dataset LINCS L1000 CMAP CRISPR Knockout Consensus Signatures
Description: methylsterol monooxygenase 1. Sterol-C4-mehtyl oxidase-like protein was isolated based on its similarity to the yeast ERG25 protein. It contains a set of putative metal binding motifs with similarity to that seen in a family of membrane desaturases-hydroxylases. The protein is localized to the endoplasmic reticulum membrane and is believed to function in cholesterol biosynthesis. Alternatively spliced transcript variants encoding distinct isoforms have been found for this gene. [provided by RefSeq, Jul 2008] (NCBI Entrez Gene Database, 6307)
Link: https://ncbi.nlm.nih.gov/gene/6307
Set type: gene perturbation
Association: gene-gene associations by differential expression of gene A following perturbation of gene B
Measurement: gene expression by L1000 assay

Increased expression (250):
RB1, COMP, AEBP1, CA2, SERINC5, GAB2, RHOB, SFRP1, XIC, GABRE, MX1, COL14A1, CPE, POLR2D, PCNA, COL15A1, AREG, ANXA3, SLC25A13, RGS5, CPT1A, ZFP36L2, CRISPLD2, MTUS1, G0S2,
GPX3, IGFBP5, CCN2, INHBA, PNMA8A, KLK10, CRISP3, LEF1, ASAP2, TPP1, CUX1, COL11A1, JCHAIN, VWF, ABHD4, CD93, SOX9, NR2F2, HSPH1, SLC39A14, PROM1, RCBTB1, TFF1, BGN, CHPT1,
ABAT, CALD1, LAMB1, DNAJC6, FOXO1, ASS1, RASA4, CREB3L2, SERPINA1, SLPI, ANGPTL2, INSR, KAZN, SERPING1, ACKR3, LRRFIP1, MFAP5, COL18A1, CX3CL1, EIF5B, AFF1, CSGALNACT1, KLK6, ZNF217, HTATIP2,
SMC1A, BRD4, VPS28, COL10A1, HK2, EGR1, GAS6, RCBTB2, NCOA2, GEM, TMX4, OLFM4, RRM2, KLF7, RYBP, HSPA1A, THBS2, RNF38, TIMP3, CRK, AKAP11, SPARCL1, TYMS, ADIRF, MFGE8,
SOBP, DUOX2, ORM1, DLD, RCAN1, APOA1, S100A12, KRT18, ACTN1, SYNPO, TFAP2C, MMP3, CHD9, TIAM1, CCDC47, SMARCC2, TCN1, PAK1, GARRE1, PDE2A, SORL1, LRPPRC, CD55, PUM1, NEAT1,
ITGA6, PALLD, PCDH9, KIF14, MYO1D, ZBTB35, UBAP2, MCAM, MAN1A1, CXCL1, C1S, TNFSF13B, CLDN3, NID1, VTN, ZCCHC14, SLC7A6, DEFA4, PEG10, CDH11, KRT7, ATP6V1B1, MAP3K5, HNRNPA1, ANKLE2,
PCK1, TSC2, ATP6V1C1, ZKSCAN1, MYB, CDK5RAP3, RAPGEF5, ZHX2, PI3, CIAPIN1, ISLR, MELK, STAM, EPS8L1, NFIB, GPC3, TRIM2, RGCC, MPO, CDKN1B, RUNX1, GALNT6, CHST15, HEPH, MYO5C,
CILP, PIP5K1B, PBK, GNE, TMEM176B, COL6A1, SLTM, HERC2, COL4A2, NAV2, FABP4, YAP1, COBLL1, CFB, CLIC5, PLVAP, LEPROT, ARMCX3, MAP7, FNDC3A, ZBED2, PEBP1, BAX, HYAL1, PUS7,
CSRP2, SIK3, CRIP2, ACAT1, MSLN, HMGCS2, DDX3X, BLNK, ISYNA1, IL13RA2, GSN, TMT1A, SERPINA5, FBXO21, SPARC, GOLGA8A, DACT1, IGF1R, SLCO4A1, SYCP2, GALNT12, C1R, CYP4F3, RAB7A, CDH5,
SARAF, HSP90B1, PDE8A, PAX5, SORD, GSTK1, GNAQ, AMMECR1, APOLD1, SH3YL1, LTBP2, EPCAM, IL6, TPD52L1, ETFB, ESF1, AZU1, IVNS1ABP, GOLM1, GARS1, UBR7, GNPTAB, DEFB1, PTBP3, SFRP4

Decreased expression (248):
HOPX, HPGD, TLCD3A, RPS4Y1, PRR7, CYB5A, FABP7, NVL, MYBPC1, MNAT1, SELENOW, BCHE, IKBKE, CD8A, SLC4A4, MB, SFTPA2, TNNC1, MYL1, CAPG, LPAR1, ZIC1, ADORA2B, MYBPC2, TTN,
AMIGO2, SCGB1A1, ANXA6, P4HA1, AQP3, CD83, CHRNA1, PACSIN3, MOXD1, RAMP1, ABHD6, CD52, ALDH3A2, AQP4, ACTA1, TNNC2, BPIFA1, DES, NME5, TYRP1, EMX2, CCL20, SRC, TMEM14B, NUDT11,
BATF3, NRIP3, COLEC12, EFHC2, DDX11, TUBB2A, ABHD17A, MYL11, AKR7A2, ACTN2, MME, CD59, CHI3L2, DUSP2, TMEM231, TNNI2, GYPC, MLF1, FCGBP, UQCR11, PSMA6, SLC1A1, PLPP2, EIF1AY, GSAP,
ME1, ACTC1, KDM5D, NDP, PITPNC1, PNMA2, AKR1B1, CNR1, TMEM45A, CSTA, HMGB3, RRAS2, KLHL41, ADAMDEC1, SLN, FLNC, PADI2, TNNI1, KRT2, MSMB, MRPL40, HOMER3, SALL2, NKX2-1, KMO,
SPINK2, SLC25A14, IER3IP1, SH3BGR, ADGRE1, PGC, APOC1, ACSL5, STEAP1, TBC1D8, CTSH, RANBP1, SMPX, MREG, MAOA, PAMR1, PPP1R3C, MYL5, IER5, CTNNB1, CALML5, SLC15A2, KRT1, LAT2, TENM1,
C1orf54, CD300A, CSRP3, ITM2A, CALB1, NDUFS7, ALOX15B, CLIC1, MYOZ1, SEL1L3, MYH8, CRLF1, NQO1, CX3CR1, TESC, DDOST, MCTP1, PRODH, KCNS3, RGS10, CREB3L1, RBX1, CA11, KRT10, PIN1,
PECR, PUF60, DHDDS, MYOZ2, HNMT, MYL6B, FGFR1, TRMT2B, COL1A2, AP1S2, OPHN1, FAM234B, TIPRL, FMO5, KRT13, TAGLN2, TNNT1, SFTPD, LAIR2, BAD, SELENOT, MEA1, MYOT, KCNJ2, CLEC7A,
CD3E, TSPOAP1, LY86, TMEM158, GZMH, CD48, TNNT3, OAZ1, CKM, GRWD1, POLR2L, ACVR2A, CAPN6, LORICRIN, TNFAIP2, LGALS2, SPA17, SLC25A17, TMEM47, ATP1A2, SPINK5, MAGED1, FTH1, IL32, SFTPC,
C1orf105, BET1, TCIM, JPT1, NRN1, PLD3, CD8B, COMT, GGA1, TARP, SRSF7, RPP40, PDLIM3, APOC2, MAGEH1, BEX1, MCUB, ELP5, POLR2G, PTN, LPCAT1, PSMC3, MAPK10, JAKMIP2, RER1,
MLPH, POLE2, COCH, CD84, DGKZ, ARF6, PDE4D, MYH3, MGAT2, PPP1CA, LTF, PITX3, SCNN1B, PDGFC, SPAG16, PRDX4, TSPAN5, NR1H3, PSRC1, ATG7, IFT27, COL3A1, TMEM255A
